Set: Rasagiline
Species: Homo sapiens
Database: Enrichr library LINCS L1000 Chem Pert Consensus Sigs
Set type: genes differentially expressed after treatment with a drug or compound
Resource: https://maayanlab.cloud/sigcom-lincs/#/Download

Up-regulated or higher (244):
ACP5, ACP6, ACTN1, ACTR2, ADAM10, ADGRG1, ADI1, ADNP, AKAP9, ALAD, ALDH18A1, ANP32A, AR, ARG2, ARHGDIB, ASGR2, ASPM, ATAD2, ATP11B, ATP1A1, ATP6V1D, ATP8A1, B3GNT2, BNC2, BSPRY,
CALD1, CAPN7, CASD1, CASP10, CAVIN1, CCDC6, CCNA2, CCNB2, CD177, CD200, CD74, CDCA4, CDH3, CDHR1, CDK1, CDS1, CHD7, CITED2, CLCA2, CLDN3, CLDN4, COBLL1, COG7, COL4A2, COMP,
CPE, CREB3L2, CRELD2, CRISP3, CSGALNACT1, CSTA, CTPS1, CTSD, CTSZ, CXCL10, CXCL9, DDX11, DENND2D, DEPP1, DHDDS, DLST, DMD, DOP1B, DPM3, DPYD, DPYSL3, E2F8, EMX2, ENC1, ESRP1,
EXOC5, FAM120A, FBXW2, FCER1A, FHL1, FHOD3, FKBP1A, FPR3, FSD1, FUCA1, GASK1B, GLS, GOLT1B, GPR88, GTF2I, HDAC9, HGSNAT, HIPK3, HLA-DQA1, HLA-DQB1, HPSE, HSD17B6, ICA1, ID4, IFI16,
IFRD2, IKBKE, IL1RAP, IPO13, ITGAE, ITGB6, ITPR1, KHNYN, KIF11, KLF9, KLK2, KRT15, KYNU, LCN2, LPAR6, LRIF1, LTF, LYPD1, MAL, MAP7, MARCKS, MCTP1, MEF2C, MEIS2, MELK,
MFNG, MMP7, MPZL2, MRPL40, MSMB, NAPA, NCAPD3, NDFIP1, NECAP1, NKX3-1, NMT1, NPR3, NR2F1, NT5DC2, NUP133, NUSAP1, PCP4, PDE9A, PDP1, PDZK1IP1, PEA15, PERP, PEX11A, PIP, PKIA,
PLOD2, PON3, PPP4R3A, PRKAR2B, PRKCH, PROM1, PRPF8, PRUNE2, PSMD5, PSME4, PTBP3, RAB11FIP2, RAD23B, RCBTB2, RDH11, RFC2, RFC5, RHOB, RHOBTB3, RHOT1, RIPK4, RNF144A, RPL10, RRM2, RRS1,
RXRA, S100A7, S100A8, S100A9, SATB1, SCARB2, SCYL2, SEC16A, SERHL2, SERPINA3, SESN1, SH3BP4, SLC15A2, SLC16A1, SLC1A3, SLC28A3, SLC6A14, SMC2, SOCS2, SORBS1, SORBS2, SORT1, SOX11, SPOCK1, SPTSSA,
SRSF1, ST14, STAM, STATH, STEAP1, STK38L, SUN1, SVIL, TACSTD2, TAL1, TARBP1, TATDN2, TCTA, TGM2, THAP11, TIMM22, TLK2, TLN1, TLR4, TM4SF1, TMED3, TMEM158, TMEM45A, TMOD1, TMPO,
TMPRSS2, TNFAIP3, TNFRSF11B, TNFSF10, TOMM70, TOPORS, TPM4, TRAPPC3, TRIB2, TRIM14, TSPAN12, UBAC1, USP34, VANGL1, YAP1, YME1L1, ZBED2, ZMIZ1, ZNF750

Down-regulated or lower (249):
GRIA2, SERPINI1, MYBL1, ARHGEF40, RAB29, HSPA13, MID1, ANKRD11, CYTL1, TSPAN4, NEBL, MT1E, EEF1A2, ANK2, DDX10, RAB40B, FGB, TPBG, MMP19, MUC2, HNRNPL, TFPI, CLEC11A, CNPY3, F2RL1,
FGFR2, TAC1, COL21A1, FRZB, PNMA8A, COLEC12, EIF1AY, SLC38A1, TCN1, PLCE1, CCL8, MXRA7, SNAI2, STC2, MT2A, IGF1, HGF, OLFML3, CHST2, AREG, SPINK1, AKR7A3, CH25H, ISYNA1, DKK1,
SLC39A4, SEZ6L2, DDIT3, CUTA, ADAT1, SERPINA1, PUF60, FGFR1, HBB, PENK, NXT2, BAALC, PF4, GNLY, TNFAIP6, TIMM9, MRPS16, FSTL1, CDKN1C, LY6E, PFKFB3, PTGDS, DDX21, ABCG2, SERPINB9,
IL7R, HMOX1, RELN, PTGER3, IFI6, SMAD3, KRT20, RGS3, HSPA2, MUC5AC, PBLD, GPX7, MSLN, IFI30, PHYH, MT1M, S100P, PIK3C2B, PDGFD, SLC6A8, RELB, CA2, PLIN2, PHF11, CDC20,
TGIF1, SEMA5A, FGF13, PIEZO2, TGFBR3, HOMER1, CXCL14, HOPX, MYLK, SERPINB5, SLC30A1, ASS1, FGG, MAB21L2, MDK, IRF7, TNNT1, DNAJA3, COL6A2, AOC1, STAR, FCGR3B, RRAGC, MSX1, KDM5D,
DCPH1, SORBS3, NTS, SYBU, HOXC6, LGALS3, NPTX2, TNNC1, TBX3, MT1X, EGR3, CRIP1, PTX3, CHAC1, MT1F, RPL39L, TRH, UFM1, RGS5, RPS4Y1, LPAR1, CFD, LDB2, NPIPB3, KLRB1,
CPT1A, IGFBP4, CRABP1, NNMT, SEMA6A, AMDHD2, EIF2S3, SMOX, HSPA8, ABCA8, ADAMTS5, STUB1, SPP1, METRN, HEPH, PCOLCE, DUSP6, LTBP3, ATP1A2, BIRC3, DKK3, CEACAM5, CPS1, IFI27, ADIRF,
EVA1B, SQSTM1, SNCA, GPM6B, ENPP2, TIMP1, ABCC3, TFRC, FLRT3, CXCL8, FNDC3B, MMP1, MT1H, HEY1, SDC4, CXCL12, SCML1, OLFML2A, IMPA2, SPON2, TFF1, EIF5, MTCL1, MT1G, TFF3,
AGTR1, MATN2, FOXJ3, LTBP1, CDH17, TWIST1, QKI, PLAAT3, FEZ1, MFAP3L, VAT1, LHFPL6, CHODL, MRC2, MAPKAPK2, GJA1, NDE1, ADH5, CCNB1, SELENOP, PDZK1, TM4SF4, LGALS4, PTCH1, KLRF1,
MT1HL1, DAXX, CLIC5, MPDZ, CCL2, ENPEP, F13A1, KLF6, PRAME, NEFM, ADA, SLC39A8, PTN, CXCL5, KRT8, FOXF1, PPARG, FGF9, NAA15, DDAH2, LEFTY1, NPY1R, EDN3, MME
